Organism: Homo sapiens
Source: Enrichr library LINCS L1000 Chem Pert
Set type: genes differentially expressed after treatment with a drug or compound
Resource: https://clue.io/

Up-regulated or higher (65):
ABCC3, ACTR2, ALDH5A1, ALOX5, ARL3, ASNS, ASPN, BLNK, CA12, CARMIL1, CCPG1, CD200, CD74, COL11A1, COL1A2, COL3A1, COX7A1, CXCL5, DCN, DNAJC12, ECHDC2, EIF5A, FABP4, H1-2, HLA-DPA1,
HLA-DPB1, HLA-DRA, HLA-DRB1, HLTF, IQCK, LAMC1, LPL, LRRC15, LTA4H, MARS1, ME1, MLF1, MXRA5, NDUFAF3, NPR3, NUPR1, NYNRIN, OSBPL9, PAPSS1, PFKM, POSTN, PPT1, PSENEN, RASGRP1, RHOQ,
SCNN1A, SDC2, SEL1L3, SELENOW, SORT1, THY1, TIMP3, TMEM106C, TMEM47, TPGS2, TSPAN13, TSPAN7, TUSC3, UCHL1, ZSCAN18

Down-regulated or lower (177):
POLR1D, SLC5A3, RLF, DNMBP, CHSY1, ADRB2, GSPT2, SNRPE, PCF11, CST1, MCL1, MAFB, HMGA2, SLC30A1, SCGB1D2, GEM, MAT2A, CDC42EP4, NFIL3, KAT6A, EIF5, NRIP1, RYBP, IRX5, JARID2,
CNOT4, EGR3, F3, CDKN2AIP, ZNF12, HSPA8, ELANE, WEE1, ISG20L2, SMAD7, SCGB2A1, CKAP2, CCND2, FOSL1, FABP7, RIN2, FOXO3, DNAJB1, IER2, SLC20A1, PHLDA2, HES1, DDIT4, NUP62, RBM7,
SGK1, CDC25A, KLHL21, ZCCHC2, NOTCH2NLA, ADO, GABPB1, KLF10, FOXJ3, TFF3, NR4A2, SOCS1, SERTAD2, AURKA, EGR2, CLU, PHLDA1, YTHDF1, MAP7, ADM, DCLK1, CXCR4, BAG5, PCNA, SIK1,
JADE2, GADD45B, KLF4, TIPARP, SOX9, FZD7, MT1X, TGIF1, XBP1, ZBTB16, TMEM70, DCLRE1C, FASTKD5, PTPRO, IER3, PTHLH, MT2A, MED17, KBTBD2, CDKN1B, KHDC4, DUSP6, TFAP2C, IER5, SAP30,
METTL18, BTG1, CEBPB, ETS2, CXCL14, JUN, SLC25A44, NOP56, SMAD3, MAFF, TOB2, MED13, ENC1, LTF, RHOB, SCAF8, F2RL1, VGLL4, SUV39H1, NET1, FEM1C, PLEKHF2, AHR, FEM1B, RPP38,
NFKBIA, SYBU, NXT1, PLK2, RESF1, CHD7, ZMIZ1, TFAP2A, NGDN, CCNF, SRI, NOTCH2, CCNL1, TXNIP, SCGB2A2, DYRK2, TBP, DUSP4, LRIG1, ZFP36L2, ARL4C, SACS, ZFP36L1, RNF19B, HMGCS1,
LDLR, FRS2, RBM12, HNRNPH1, CDK5R1, SNAI2, FZD10, IRS2, BMP4, BAMBI, RBM15, CDCA4, TNPO1, INSIG1, JAG1, BMP2, KLF6, SERPINB2, NKX3-1, CCNE2, FOXC1, DUSP5, SPRY2, MYC, CKS2,
TIMM9, PFKFB3

Gene set: LJP006 MDAMB231 3H-AT-7519-10
